# BRD-A25736793_everolimus_PC3_24_h_1.11_um

Organism: Homo sapiens
Source: Harmonizome dataset LINCS L1000 CMAP Signatures of Differentially Expressed Genes for Small Molecules
Set type: small molecule perturbation
Association: gene-small molecule associations by differential expression of gene following small molecule perturbation
Measurement: gene expression by L1000 assay

Increased expression (89):
- SGCE (sarcoglycan epsilon)
- HPGD (15-hydroxyprostaglandin dehydrogenase)
- PLS3 (plastin 3)
- MARCKS (myristoylated alanine rich protein kinase C substrate)
- NT5E (5'-nucleotidase ecto)
- S100P (S100 calcium binding protein P)
- CD24 (CD24 molecule)
- ATP6AP1 (ATPase H+ transporting accessory protein 1)
- IGFBP7 (insulin like growth factor binding protein 7)
- FEZ2 (fasciculation and elongation protein zeta 2)
- CDH11 (cadherin 11)
- CEACAM6 (CEA cell adhesion molecule 6)
- F13A1 (coagulation factor XIII A chain)
- HOXB6 (homeobox B6)
- ADAMDEC1 (ADAM like decysin 1)
- CD59 (CD59 molecule (CD59 blood group))
- IGFBP3 (insulin like growth factor binding protein 3)
- BASP1 (brain abundant membrane attached signal protein 1)
- BMP2 (bone morphogenetic protein 2)
- ABCC3 (ATP binding cassette subfamily C member 3)
- EMP1 (epithelial membrane protein 1)
- CP (ceruloplasmin)
- CCN2 (cellular communication network factor 2)
- ZNF91 (zinc finger protein 91)
- LDOC1 (LDOC1 regulator of NFKB signaling)
- TXNIP (thioredoxin interacting protein)
- SEL1L3 (SEL1L family member 3)
- SOX9 (SRY-box transcription factor 9)
- IRS1 (insulin receptor substrate 1)
- PDK4 (pyruvate dehydrogenase kinase 4)
- ID3 (inhibitor of DNA binding 3)
- DUSP6 (dual specificity phosphatase 6)
- GALNT7 (polypeptide N-acetylgalactosaminyltransferase 7)
- MAN1C1 (mannosidase alpha class 1C member 1)
- IGF2BP2 (insulin like growth factor 2 mRNA binding protein 2)
- PBXIP1 (PBX homeobox interacting protein 1)
- POLD4 (DNA polymerase delta 4, accessory subunit)
- TCN1 (transcobalamin 1)
- GSN (gelsolin)
- PLPP2 (phospholipid phosphatase 2)
- GRN (granulin precursor)
- SSBP2 (single stranded DNA binding protein 2)
- OLFM4 (olfactomedin 4)
- TNS3 (tensin 3)
- PTX3 (pentraxin 3)
- PLK2 (polo like kinase 2)
- ID1 (inhibitor of DNA binding 1)
- FBN2 (fibrillin 2)
- KRT19 (keratin 19)
- IGF1R (insulin like growth factor 1 receptor)
- AGR2 (anterior gradient 2, protein disulphide isomerase family member)
- TUBA1A (tubulin alpha 1a)
- PLAU (plasminogen activator, urokinase)
- SERPINE1 (serpin family E member 1)
- JAG1 (jagged canonical Notch ligand 1)
- P4HTM (prolyl 4-hydroxylase, transmembrane)
- PDGFD (platelet derived growth factor D)
- NET1 (neuroepithelial cell transforming 1)
- GAS6 (growth arrest specific 6)
- EFNB2 (ephrin B2)
- 1060P11.3
- PLCB4 (phospholipase C beta 4)
- FUCA1 (alpha-L-fucosidase 1)
- KRT7 (keratin 7)
- F3 (coagulation factor III, tissue factor)
- ANO10 (anoctamin 10)
- MET (MET proto-oncogene, receptor tyrosine kinase)
- FCGBP (Fc gamma binding protein)
- BCL3 (BCL3 transcription coactivator)
- STAB1 (stabilin 1)
- PDCD4 (programmed cell death 4)
- LPAR1 (lysophosphatidic acid receptor 1)
- CAMK2N1 (calcium/calmodulin dependent protein kinase II inhibitor 1)
- LXN (latexin)
- PRSS23 (serine protease 23)
- FEZ1 (fasciculation and elongation protein zeta 1)
- ENPP2 (ectonucleotide pyrophosphatase/phosphodiesterase 2)
- TFAP2A (transcription factor AP-2 alpha)
- DYNLT3 (dynein light chain Tctex-type 3)
- ATP9A (ATPase phospholipid transporting 9A)
- TWIST1 (twist family bHLH transcription factor 1)
- BHLHE41 (basic helix-loop-helix family member e41)
- ID2 (inhibitor of DNA binding 2)
- BIRC3 (baculoviral IAP repeat containing 3)
- CXCL5 (C-X-C motif chemokine ligand 5)
- FABP4 (fatty acid binding protein 4)
- ARL6IP5 (ARF like GTPase 6 interacting protein 5)
- OLFML2A (olfactomedin like 2A)
- VEGFC (vascular endothelial growth factor C)

Decreased expression (38):
- ACOT9 (acyl-CoA thioesterase 9)
- ACSL1 (acyl-CoA synthetase long chain family member 1)
- ADA (adenosine deaminase)
- ALDH1A2 (aldehyde dehydrogenase 1 family member A2)
- AP1S2 (adaptor related protein complex 1 subunit sigma 2)
- BCHE (butyrylcholinesterase)
- BNIP3 (BCL2 interacting protein 3)
- CDC6 (cell division cycle 6)
- DDX3Y (DEAD-box helicase 3 Y-linked)
- DPT (dermatopontin)
- EIF1AY (eukaryotic translation initiation factor 1A Y-linked)
- ELOVL5 (ELOVL fatty acid elongase 5)
- EMP2 (epithelial membrane protein 2)
- ENO1 (enolase 1)
- EPHA3 (EPH receptor A3)
- FABP5 (fatty acid binding protein 5)
- GREB1 (growth regulating estrogen receptor binding 1)
- GUSBP3 (GUSB pseudogene 3)
- HERC5 (HECT and RLD domain containing E3 ubiquitin protein ligase 5)
- HLA-DQB1 (major histocompatibility complex, class II, DQ beta 1)
- IMPA2 (inositol monophosphatase 2)
- KRT15 (keratin 15)
- MAPKAPK3 (MAPK activated protein kinase 3)
- MCM10 (minichromosome maintenance 10 replication initiation factor)
- ME2 (malic enzyme 2)
- MRPS2 (mitochondrial ribosomal protein S2)
- NEFH (neurofilament heavy chain)
- ODC1 (ornithine decarboxylase 1)
- PAICS (phosphoribosylaminoimidazole carboxylase and phosphoribosylaminoimidazolesuccinocarboxamide synthase)
- POLE2 (DNA polymerase epsilon 2, accessory subunit)
- PROM1 (prominin 1)
- PSMB8 (proteasome 20S subunit beta 8)
- RPS4Y1 (ribosomal protein S4 Y-linked 1)
- S100A9 (S100 calcium binding protein A9)
- SFTPA2 (surfactant protein A2)
- SLC5A6 (solute carrier family 5 member 6)
- SRSF7 (serine and arginine rich splicing factor 7)
- TYMS (thymidylate synthetase)
